Set: Ache AChE-R over-expressor mutation mouse GSE31458 sample 2426
Species: Mus musculus
Database: Enrichr library Gene Perturbations from GEO
Study: GSE31458
Set type: genes differentially expressed after knockdown, knockout, mutation or overexpression of the named gene
Resource: http://www.ncbi.nlm.nih.gov/geo/

Up-regulated or higher (232):
2310010J17Rik Aass Abca8a Abhd1 Abhd4 Abi3bp Adat2 Akr1e1 Ankrd33b Aqp1 Aqp4 Arg2 Arln Artn Aspa Avp Bambi Bhlhe22 Bloc1s1 Brca2 C1ql1 Cacng5 Calb2 Cartpt Casp1
Casp3 Cbln1 Ccdc88a Ccl6 Ccnb1ip1 Ccr1l1 Cd24a Cd302 Cd47 Cdca7 Cdh17 Cdhr1 Cel Cenpq Cga Chi3l1 Chrna2 Cideb Clca1 Col5a2 Crabp1 Ctf1 Cyp2j9 Cyp4v3 Dbi
Dcx Ddx3y Dixdc1 Dlx1 Dlx5 Doc2g Dpt Efcab7 Efnb3 Eif2s3y Eomes Etfbkmt Evi2a F2r Fabp7 Fkbp4 FUT10 Fxyd1 Gabrg1 Gal Gdpd3 Gem Gh GM19491 Gm1976
GM20249 GM3601 Gm6756 Gm8096 Gng4 Gpr137b Gpr137b-ps Gpr15lg Gpr34 Gprc5b Gpsm1 Gstt1 Gstt3 Guca1a H1f2 H2ac18 H2bc13 H2bc27 H2bc4 H3c14 H3c15 H4c2 H4c3 Has3 Haus8
Hhex Hint2 Hmgcs2 Hmgn5 Hopx Hspb3 Hycc1 Dap Ift70b Ikbip Il15 Il18 Il33 Irak1bp1 Isoc1 Klhl13 Klrd1 Kyat3 Lcorl Lmcd1 Lst1 Lxn Mapk3 Meis1 Mgst1
Mis18bp1 Mobp Mt2 Mthfsl Ndst4 Neurog2 Nit2 Nkain4 Nmb Nmbr Nrde2 Nsmce1 Oard1 Omp Or52b1 Pacrg Parp4 Patj Pbx3 Pcbp3 Pcp4l1 Pcsk1n Pdpn Pes1 Phgdh
Pigt Pla2g7 Plaat3 Pm20d1 Pnpt1 Pomc Ppp1r3a Prim2 Prl Psmc3ip Ptpn20 Ptprz1 Qpct Rb1 Rbm7 Rerg Rhcg Rhoq Rlbp1 Rmnd1 Rnf149 Rpap2 Rps27l Rps27rt Rps4l
Rsph9 S100a1 S100a13 S100a16 S100a4 S100a5 Samsn1 Scgn Sdc4 Sema3c Serpina3n Sfmbt2 Sgk2 Spp1 Slc15a2 Slc17a6 Smpdl3a Snrpd2 Stard6 Svbp Syt10 Syt9 Tbx21 Tex15 Th
Tmem106b Tmem47 Tmem68 Tmem87a Tnfaip8 Tor3a Tpbg Tph1 Trh Trim59 Trpd52l3 Tshz1 Tshz2 Tspan6 Ttpa Ttr Tuba8 Tzmp1 Use1 Usp3 Uty Vash2 Vipr2 Vnn1 Vps4b
Xrcc4 Yes1 Zfp110 Zfp810 Zfp991 Zfyve16 Zscan12

Down-regulated or lower (368):
Prg4, Gm14434, Gcnt2, Sigmar1, Rbfox3, 4933421I07Rik, Ddx19a, Trib2, Nedd4, Magi2, Spred1, Neurod6, Slc2a1, Zfp612, Tacc3, Mfsd6, Arnt2, Fosb, L1cam, Lamb2, Pglyrp1, Sec24b, H2-T23, Slbp, Prkch,
Cpox, Babam2, Blnk, Rps19, Homer1, Ndst3, Adrb1, Cacnb1, Trrap, Cxcl12, Kcnab1, Camk2g, Syn2, Eng, Pigo, Ctla2a, Trio, Sox21, Vasn, Mcm6, Mapk6, P4ha1, Alox12b, Fos, Glg1,
Coro6, Mela, Lhx6, Sik1, Spns2, Anpep, Cipc, Fmod, Sertad1, Phf12, Nos3, 2610005L07Rik, Actn1, Sult4a1, Usp24, Slc19a3, Egr1, Cacnb2, Hspb1, Elovl4, Srek1, Tie1, Aldoart2, Elmo1, Ywhag,
Vps52, Neat1, Il17ra, Usp22, Dpf1, Nrdc, Tek, Ctsh, Sstr1, Slc1a1, Prepl, Sorl1, Axin2, Creld2, Apba2, Map1b, Ccl19, Tspyl1, Etnk1, Ier3, Hsp90b1, Fmnl1, Pwwp4a, Foxc2, Alas2,
Sox17, Gm8615, Chrm4, Tlr1, Nkd1, Srpk2, Cyfip2, Camk1g, Esam, Sema4a, Ptgs2, Arc, Pip4k2c, Anxa11, Flnb, Cpeb1, Ccm2l, Klhl20, Ltbp4, Sgms1, Zfp940, Rab40c, Susd4, Cda, Arl10,
Ptprn2, Nell2, Pfkp, Metrnl, Arhgef3, Nab2, Ovol2, Tmem129, Adar, Pcdha2, Vamp1, Adgre5, Dkk3, Helz2, Zscan2, Lrrk2, Zfp445, Commd1, Nop58, Mgp, Fgfbp1, Sema7a, Arhgap39, Sowaha, Bdnf,
Trpc1, Per2, Krt12, Cldn5, Kazald1, 1200015M12Rik, Pprc1, Pabpn1, Syt1, Prkacb, Sdf2l1, Numb, Galc, Efr3a, Plk3, Tac1, Nr4a1, Palmd, St3gal6, Dnajc21, Arhgap10, Cdk5r1, Ccn2, Fto, Clip2,
Stxbp1, Gcdh, Rbp1, Prkcg, Rgs20, 2210418O10Rik, Wnt2, Bloc1s4, Sun1, Myl4, Capzb, Rasgrp1, Taf4, Klf10, Emsy, Smarca2, Foxc1, Pltp, Tox, Lingo1, Decr2, Vwf, Rph3a, Gopc, Ptgis,
Stra6, Gria3, Hivep1, Trim35, Cend1, Xdh, Aplp2, Gm2223, Wdfy3, Acer2, Pex5, Mapt, Tjap1, Sdccag8, Dnajb5, Gabra3, Ccl27b, Gadd45a, Baiap2l1, Plcb4, Sstr2, Tnnt2, Ina, Adam19, Map3k5,
Slc22a8, Cldn25, Stab1, Peg3, Asgr1, Abcb1a, Epas1, Kdr, Ppox, AU040096, Snrnp70, Synj2, Ecel1, Gm14326, Slc15a4, Etv5, Dok5, Vwa1, Cth, Fgf1, Rbm5, Ugcg, Racgap1, Adra1b, Prkag2,
Map2, Rbpms, Fgfr1, Hyou1, Kcna6, Zc3h18, Habp4, Trp53, Ache, Pmaip1, Mtfmt, Cebpb, Mical2, Ccnl2, Plxdc1, Uggt1, Dync1li1, Tagln, Csnk1e, Otub2, Fezf2, Fam53a, Pdgfb, Csrp2, Fscn1,
Gfra2, Rassf5, Lrrtm2, Sox18, Pde1a, Zc3h12a, Thbd, 5830417I10Rik, Klf2, Vegfa, Ahi1, Acin1, Pum1, Rcan1, Net1, Ntng2, Gm19531, Cnnm1, Ryr2, Mtmr4, Pcdhb9, Noc2l, Chrm1, Dusp6, Eif4g3,
Bhlhe40, Pxk, Pfkfb3, Adm, Atp10a, Msantd2, Slc12a5, Mchr1, Sulf2, Atp8a1, Scn8a, LOC100047957, Nrp1, Rgs8, Ushbp1, Ier5, Ank3, Atp6v0a1, Clcn6, Phldb2, Lhx8, Erdr1x, Rad1, Ppp1r1b, Junb,
Tnfrsf25, Mapk11, Actb, Nefh, Ralgapa1, Scn2a, Smad6, H2-L, Klf4, Gm14419, Esyt1, Tspan5, Tnpo2, H1f8, Midn, Siah1b, Napb, Chst15, Ldb1, Egr4, Hsp90ab1, Plcl2, Cdh15, Eif4g1, Rbfox1,
Pja2, Rspo1, Atrn, Dgkq, Syt4, Atp2b2, Os9, Baiap2, Kcnip3, Hand2, Ptpru, Rasip1, Plppr4, Arhgef2, Map2k3, Ccdc59, Egr2, Pecam1
